Organism: Homo sapiens
Source: Enrichr library LINCS L1000 Chem Pert
Set type: genes differentially expressed after treatment with a drug or compound
Resource: https://clue.io/

Up-regulated or higher (137):
DAG1, GNL3L, SPPL2B, CEP104, DAP, DBI, PPIL2, TCP10L3, APC2, PAIP1, PAPPA2, NRG1, CD4, SLC3A2, KCNS3, FBXO24, COL6A3, CACNA1G, DNAH3, ALDH3A2, RFPL2, A4GALT, IMPG1, CS, PLXDC1,
DTNA, RNASEH2A, DEFB126, KDM4B, ADCY9, SSTR3, CLCNKB, HCG4B, BRS3, DNAJC24, MBNL1, DYSF, PLS3, RAD50, HTATSF1, LDLRAP1, SLC38A7, PTK2B, FN1, IPO13, XPO7, CACNA1D, PODNL1, ITGB5, IGHM,
CYP2R1, TAF1A, RIMS2, CD8B, CRKL, DDX60, PLP1, AQP1, ZKSCAN5, CHMP6, PSORS1C2, SERPINA6, FKBP1A, DDX4, KRT4, HERC6, ZNF329, LMO4, ALDH3B1, ARHGAP28, ALG8, CISD1, ATP2A3, TJP1, CBX3,
ANXA2P1, CEP170, SLC35A1, MACF1, RPL18, DCAF11, GYG2, CALD1, ATP5PF, CD86, RHOV, FAM184A, CASP6, PXN, ABI2, SUV39H1, BTN2A2, KLRC3, WSB2, HUS1, SPATA6, TGM2, PODXL, IFT81, SLC30A10,
VPS72, P4HTM, RPL31, RFX1, ERAP1, PKLR, LIMCH1, CDK4, OAT, SLC22A1, PLSCR2, SLC29A1, XK, ELF5, ELAVL1, ZNF862, DICER1, POLR3F, NUP188, GDI2, WNT7A, NARS1, PLSCR4, PDLIM4, CNPPD1,
KCNMA1, BPESC1, KERA, DSN1, DNAAF2, ATP1A1, TRAM2, PLXNA1, ANKRD36BP2, LARP7, MCM2, CD44

Down-regulated or lower (120):
ACOX1, DLEC1, ASF1A, ESR1, NRXN2, PSME4, ITGB3BP, NUP133, ADAM2, VIPAS39, CTSS, ACO2, CD164, ASAP3, SYNRG, PLS1, P2RY14, PYCR3, FAM53B, CYLD, CRYGA, CDKL3, CD4, CSPG4, CDK8,
DCC, CSNK2A1, CETN3, CEP97, GGA1, ATP6V0A1, ATXN2, IFT122, ALOX5AP, GFPT1, ITGB4, DNAJC22, NUP98, CRYGC, FADS2, DYNC2LI1, H2BC8, C2CD2L, PMM2, ALAS1, CORO1A, CALCRL, DHX29, BCLAF1, GDF15,
SHB, FIS1, CCL5, APRT, CCL18, CPSF7, CTSZ, LINC00574, MINDY2, ESRRG, HMOX2, CAMKK2, FXR1, CYP2A7P1, ADM, DAPK1, RRP8, EHMT1, ACSL3, CASQ2, MVB12B, GATA3, TCERG1, PRRC2A, TSC22D3,
EMC9, HADHA, EMP1, TCF3, SRC, APOBEC3G, SNHG20, KYAT3, NUCB2, CD55, MPC1, DCAF7, NAV2, ISL1, CPNE6, P2RY2, IDH3A, HSD17B11, ADAM17, NPHP4, NUP62, ACTN4, NRIP1, ID4, ADO,
CHD7, BID, DDR1, ATP5MG, DCAF6, CCDC25, AASDHPPT, BCAT2, GP2, JUN, PRRC2C, FNDC3A, COCH, TMEM258, FRMPD4, CHIC2, CDC45, DENR, JMJD7, AVEN

Gene set: CPC017 SKB 24H-cinobufagin-10.0
